CPC006 HT115 6H-curcumin-13.57
Homo sapiens, Enrichr library LINCS L1000 Chem Pert

Set type: genes differentially expressed after treatment with a drug or compound
Resource: https://clue.io/

Up-regulated or higher (109):
TIMM8A, NCAPD3, KRT13, CCND1, NRIP3, COL4A3, IL16, NQO2, IL6ST, MRPL15, CHMP3, KRT12, HHLA1, APC2, P2RY2, TBCB, IL13RA1, MAP4K5, KBTBD11, MRPL24, WIPF2, RPS6KB1, PGAM1, COCH, ATP2A3,
GNL3L, ITGA5, GADD45B, PRB1, EDA, POU3F2, PPFIBP2, MIIP, NRIP2, MVP, NPBWR2, DGCR6L, PLXDC1, TCF7, AKTIP, NR2E3, HTR5A, TMEM8B, IDH3A, SPICE1, INTS3, ASB8, RBCK1, ATP2B2, MSX1,
ZNF10, ITGB3, RENBP, PXN, RFPL2, CHML, DCTD, DHTKD1, ADD3, PLP1, DNAJC12, CIZ1, GNRHR, NBR1, SNTB2, BLTP1, ADRA2A, HEG1, RIMS2, ARFIP1, HACL2, TGM2, CDC42, P2RY14, NR0B1,
RFX1, MAP7D1, COPZ1, DECR2, MAU2, CYP2E1, KERA, PRKG1, PPP1R14B, PMPCA, ST3GAL6, KIF17, HBS1L, EPS8, NRF1, CADM4, BLOC1S1, CEP104, NPAS1, DUSP6, DLEC1, STK17A, NR0B2, ATN1, NUBP2,
GLRX, NR2F6, COG2, CLCNKB, FAM234B, IGFBP6, PMP22, HMGA2, PDCD4

Down-regulated or lower (51):
- MAMLD1 (mastermind like domain containing 1)
- MIF (macrophage migration inhibitory factor)
- CISD1 (CDGSH iron sulfur domain 1)
- CCNB1 (cyclin B1)
- APEH (acylaminoacyl-peptide hydrolase)
- ERN1 (endoplasmic reticulum to nucleus signaling 1)
- NPHS2 (NPHS2 stomatin family member, podocin)
- CHIC2 (cysteine rich hydrophobic domain 2)
- JPT2 (Jupiter microtubule associated homolog 2)
- COPS8 (COP9 signalosome subunit 8)
- CASP10 (caspase 10)
- ACHE (acetylcholinesterase (Yt blood group))
- GIPR (gastric inhibitory polypeptide receptor)
- CLDN7 (claudin 7)
- RASGRP2 (RAS guanyl releasing protein 2)
- FGFR2 (fibroblast growth factor receptor 2)
- ERBB2 (erb-b2 receptor tyrosine kinase 2)
- IGF1R (insulin like growth factor 1 receptor)
- FZD7 (frizzled class receptor 7)
- CTNNA1 (catenin alpha 1)
- FAM149B1 (family with sequence similarity 149 member B1)
- FBXO11 (F-box protein 11)
- INHBE (inhibin subunit beta E)
- TIMP2 (TIMP metallopeptidase inhibitor 2)
- CYFIP2 (cytoplasmic FMR1 interacting protein 2)
- KYAT3 (kynurenine aminotransferase 3)
- SMYD3 (SET and MYND domain containing 3)
- TES (testin LIM domain protein)
- NIT1 (nitrilase 1)
- CGREF1 (cell growth regulator with EF-hand domain 1)
- BZW2 (basic leucine zipper and W2 domains 2)
- SOCS2 (suppressor of cytokine signaling 2)
- ANXA7 (annexin A7)
- CCDC86 (coiled-coil domain containing 86)
- ATP2A3 (ATPase sarcoplasmic/endoplasmic reticulum Ca2+ transporting 3)
- DENR (density regulated re-initiation and release factor)
- NIPSNAP2 (nipsnap homolog 2)
- HPRT1 (hypoxanthine phosphoribosyltransferase 1)
- CARD10 (caspase recruitment domain family member 10)
- CD44 (CD44 molecule (IN blood group))
- ARID4B (AT-rich interaction domain 4B)
- PLPP1 (phospholipid phosphatase 1)
- CDK19 (cyclin dependent kinase 19)
- CPA3 (carboxypeptidase A3)
- ADM (adrenomedullin)
- EHD1 (EH domain containing 1)
- SKIC2 (SKI2 subunit of superkiller complex)
- FFAR3 (free fatty acid receptor 3)
- ATXN10 (ataxin 10)
- CNN1 (calponin 1)
- GAPDH (glyceraldehyde-3-phosphate dehydrogenase)
